# Darolutamide_SW 900

Organism: Homo sapiens
Source: Harmonizome dataset Tahoe Therapeutics Tahoe 100M Perturbation Atlas
Set type: drug perturbation
Association: gene-drug perturbation associations by differential expression of gene following drug perturbation
Measurement: gene expression by RNA-seq

Darolutamide perturbation in SW 900 cell line (Tahoe Therapeutics)

Increased expression (100):
- NPM1 (nucleophosmin 1)
- HNRNPH1 (heterogeneous nuclear ribonucleoprotein H1)
- TPR (translocated promoter region, nuclear basket protein)
- OGA (O-GlcNAcase)
- FTH1 (ferritin heavy chain 1)
- PTGS2 (prostaglandin-endoperoxide synthase 2)
- CXCL8 (C-X-C motif chemokine ligand 8)
- KDM3A (lysine demethylase 3A)
- HSPA5 (heat shock protein family A (Hsp70) member 5)
- SPTBN1 (spectrin beta, non-erythrocytic 1)
- ARL6IP1 (ARL6 interacting reticulophagy regulator 1)
- CD109 (CD109 molecule)
- CENPF (centromere protein F)
- BZW1 (basic leucine zipper and W2 domains 1)
- SEC23A (SEC23 homolog A, COPII component)
- RNF145 (ring finger protein 145)
- NEK7 (NIMA related kinase 7)
- PRRC2C (proline rich coiled-coil 2C)
- HSP90AB1 (heat shock protein 90 alpha family class B member 1)
- RAD21 (RAD21 cohesin complex component)
- GOLGA4 (golgin A4)
- WAC (WW domain containing adaptor with coiled-coil)
- BTAF1 (B-TFIID TATA-box binding protein associated factor 1)
- SUCO (SUN domain containing ossification factor)
- RBM25 (RNA binding motif protein 25)
- HNRNPA1 (heterogeneous nuclear ribonucleoprotein A1)
- CEP350 (centrosomal protein 350)
- RPS12 (ribosomal protein S12)
- SERINC1 (serine incorporator 1)
- TAF1D (TATA-box binding protein associated factor, RNA polymerase I subunit D)
- RBM39 (RNA binding motif protein 39)
- ERO1A (endoplasmic reticulum oxidoreductase 1 alpha)
- NUP58 (nucleoporin 58)
- BHLHE40 (basic helix-loop-helix family member e40)
- BIRC6 (baculoviral IAP repeat containing 6)
- AFDN (afadin, adherens junction formation factor)
- XPO1 (exportin 1)
- TOP2A (DNA topoisomerase II alpha)
- TMF1 (TATA element modulatory factor 1)
- EREG (epiregulin)
- PLOD2 (procollagen-lysine,2-oxoglutarate 5-dioxygenase 2)
- BNIP3L (BCL2 interacting protein 3 like)
- HELZ (helicase with zinc finger)
- PELO (pelota mRNA surveillance and ribosome rescue factor)
- ARRDC3 (arrestin domain containing 3)
- EIF2AK3 (eukaryotic translation initiation factor 2 alpha kinase 3)
- TTC3 (tetratricopeptide repeat domain 3)
- NAP1L1 (nucleosome assembly protein 1 like 1)
- ZFC3H1 (zinc finger C3H1-type containing)
- YWHAG (tyrosine 3-monooxygenase/tryptophan 5-monooxygenase activation protein gamma)
- INSIG2 (insulin induced gene 2)
- YTHDC1 (YTH N6-methyladenosine RNA binding protein C1)
- COPA (coat protein complex I subunit alpha)
- SDC4 (syndecan 4)
- MIS18BP1 (MIS18 binding protein 1)
- DDIT4 (DNA damage inducible transcript 4)
- UBR5 (ubiquitin protein ligase E3 component n-recognin 5)
- TPX2 (TPX2 microtubule nucleation factor)
- HIF1A (hypoxia inducible factor 1 subunit alpha)
- MKRN1 (makorin ring finger protein 1)
- DHX15 (DEAH-box helicase 15)
- GPBP1 (GC-rich promoter binding protein 1)
- PPP2R5E (protein phosphatase 2 regulatory subunit B'epsilon)
- HNRNPDL (heterogeneous nuclear ribonucleoprotein D like)
- CLINT1 (clathrin interactor 1)
- SPAG9 (sperm associated antigen 9)
- RAB8B (RAB8B, member RAS oncogene family)
- MLEC (malectin)
- CDC73 (cell division cycle 73)
- PPP3R1 (protein phosphatase 3 regulatory subunit B, alpha)
- SOD2 (superoxide dismutase 2)
- EIF3A (eukaryotic translation initiation factor 3 subunit A)
- PCBP2 (poly(rC) binding protein 2)
- HMGB2 (high mobility group box 2)
- HBP1 (HMG-box transcription factor 1)
- PSME4 (proteasome activator subunit 4)
- TIAL1 (TIA1 cytotoxic granule associated RNA binding protein like 1)
- ACBD3 (acyl-CoA binding domain containing 3)
- SF3B1 (splicing factor 3b subunit 1)
- TENT2 (terminal nucleotidyltransferase 2)
- KIF5B (kinesin family member 5B)
- SUPT5H (SPT5 homolog, DSIF elongation factor subunit)
- FAT1 (FAT atypical cadherin 1)
- UBA6 (ubiquitin like modifier activating enzyme 6)
- PJA2 (praja ring finger ubiquitin ligase 2)
- ANLN (anillin, actin binding protein)
- PPP1R15A (protein phosphatase 1 regulatory subunit 15A)
- WDR45B (WD repeat domain 45B)
- ZNF841 (zinc finger protein 841)
- NAMPT (nicotinamide phosphoribosyltransferase)
- ANO6 (anoctamin 6)
- TRA2A (transformer 2 alpha homolog)
- PRPF3 (pre-mRNA processing factor 3)
- SRP54 (signal recognition particle 54)
- TM9SF3 (transmembrane 9 superfamily member 3)
- PRPF39 (pre-mRNA processing factor 39)
- SAFB2 (scaffold attachment factor B2)
- WDR43 (WD repeat domain 43)
- HSPD1 (heat shock protein family D (Hsp60) member 1)
- ETNK1 (ethanolamine kinase 1)

Decreased expression (100):
- NRG1 (neuregulin 1)
- FN1 (fibronectin 1)
- GAPDH (glyceraldehyde-3-phosphate dehydrogenase)
- HMGA2 (high mobility group AT-hook 2)
- IFI27 (interferon alpha inducible protein 27)
- ASPH (aspartate beta-hydroxylase)
- ITGA1 (integrin subunit alpha 1)
- TMEM156 (transmembrane protein 156)
- PHLDA1 (pleckstrin homology like domain family A member 1)
- TMSB10 (thymosin beta 10)
- GLIS3 (GLIS family zinc finger 3)
- SYT1 (synaptotagmin 1)
- P4HB (prolyl 4-hydroxylase subunit beta)
- STC2 (stanniocalcin 2)
- DCBLD2 (discoidin, CUB and LCCL domain containing 2)
- NRP1 (neuropilin 1)
- EFNA5 (ephrin A5)
- KCNQ5 (potassium voltage-gated channel subfamily Q member 5)
- PLCB1 (phospholipase C beta 1)
- FTL (ferritin light chain)
- HLA-B (major histocompatibility complex, class I, B)
- GRB10 (growth factor receptor bound protein 10)
- RAI14 (retinoic acid induced 14)
- KLHL5 (kelch like family member 5)
- MAP1B (microtubule associated protein 1B)
- EXT1 (exostosin glycosyltransferase 1)
- MRPS6 (mitochondrial ribosomal protein S6)
- ITGA2 (integrin subunit alpha 2)
- SOX4 (SRY-box transcription factor 4)
- LIMCH1 (LIM and calponin homology domains 1)
- ZFP36L1 (ZFP36 like 1 zinc finger CCCH-type)
- S100A6 (S100 calcium binding protein A6)
- CYP1B1 (cytochrome P450 family 1 subfamily B member 1)
- HMGA1 (high mobility group AT-hook 1)
- CDH11 (cadherin 11)
- KCNMA1 (potassium calcium-activated channel subfamily M alpha 1)
- FNDC3B (fibronectin type III domain containing 3B)
- PDE4D (phosphodiesterase 4D)
- GBE1 (1,4-alpha-glucan branching enzyme 1)
- OSMR (oncostatin M receptor)
- NTN4 (netrin 4)
- DNAH5 (dynein axonemal heavy chain 5)
- MAML2 (mastermind like transcriptional coactivator 2)
- ACTG1 (actin gamma 1)
- NDRG1 (N-myc downstream regulated 1)
- ZBTB20 (zinc finger and BTB domain containing 20)
- HSP90AA1 (heat shock protein 90 alpha family class A member 1)
- RNF213 (ring finger protein 213)
- ETV1 (ETS variant transcription factor 1)
- PTMA (prothymosin alpha)
- TRIO (trio Rho guanine nucleotide exchange factor)
- LY6E (lymphocyte antigen 6 family member E)
- APBB2 (amyloid beta precursor protein binding family B member 2)
- HIPK2 (homeodomain interacting protein kinase 2)
- EGR1 (early growth response 1)
- SCD (stearoyl-CoA desaturase)
- VCL (vinculin)
- BICD1 (BICD cargo adaptor 1)
- AGAP1 (ArfGAP with GTPase domain, ankyrin repeat and PH domain 1)
- SOX5 (SRY-box transcription factor 5)
- TSC22D1 (TSC22 domain family member 1)
- TSHZ2 (teashirt zinc finger homeobox 2)
- AKAP12 (A-kinase anchoring protein 12)
- RANBP17 (RAN binding protein 17)
- TMEM165 (transmembrane protein 165)
- IFI44L (interferon induced protein 44 like)
- LRMDA (leucine rich melanocyte differentiation associated)
- RASAL2 (RAS protein activator like 2)
- SEPTIN9 (septin 9)
- PKM (pyruvate kinase M1/2)
- AEBP2 (AE binding protein 2)
- MX2 (MX dynamin like GTPase 2)
- PLEKHA5 (pleckstrin homology domain containing A5)
- TENM4 (teneurin transmembrane protein 4)
- LMNA (lamin A/C)
- PRKCA (protein kinase C alpha)
- TNS3 (tensin 3)
- TTC28 (tetratricopeptide repeat domain 28)
- TANC2 (tetratricopeptide repeat, ankyrin repeat and coiled-coil containing 2)
- IMMP2L (inner mitochondrial membrane peptidase subunit 2)
- PTK2 (protein tyrosine kinase 2)
- FOXP1 (forkhead box P1)
- VEGFA (vascular endothelial growth factor A)
- MBD5 (methyl-CpG binding domain protein 5)
- SLC35F3 (solute carrier family 35 member F3)
- IFI16 (interferon gamma inducible protein 16)
- IGFBP3 (insulin like growth factor binding protein 3)
- P4HA1 (prolyl 4-hydroxylase subunit alpha 1)
- DPYD (dihydropyrimidine dehydrogenase)
- SERPINE2 (serpin family E member 2)
- BPTF (bromodomain PHD finger transcription factor)
- IFI6 (interferon alpha inducible protein 6)
- PARD3 (par-3 family cell polarity regulator)
- DENND5B (DENN domain containing 5B)
- S100A9 (S100 calcium binding protein A9)
- EIF2AK2 (eukaryotic translation initiation factor 2 alpha kinase 2)
- ASH1L (ASH1 like histone lysine methyltransferase)
- RTN4 (reticulon 4)
- PALLD (palladin, cytoskeletal associated protein)
- N4BP2L2 (NEDD4 binding protein 2 like 2)
